Set: Divergent Erf3 Upf1 Uorf GSE126385 2
Species: Homo sapiens
Database: Enrichr library RNAseq Automatic GEO Signatures Human
Study: GSE126385
Set type: genes differentially expressed between conditions of a GEO RNA-seq study

Up-regulated or higher (250):
TRNP1, CHD2, ITGA2, DUSP6, AHNAK, MTRNR2L8, RIOK3, TARS1, RPL13, MTND2P28, SMIM14, PCM1, FAM110C, RPL17, ARRDC3, SHTN1, RPL32, THSD4, SLC1A5, JDP2, RPL10, EEIG1, TOX2, CIRBP, RPL28,
TPT1, ABLIM1, MCFD2, CHAC1, H1-0, EFNB2, MT1E, GPT2, NT5E, MT-CO1, EIF1, TSC22D3, LAMC2, TSC22D1, SH3D19, NRIP1, BTG1, WARS1, FXYD5, LRATD2, ABLIM3, TTC19, RPS6, FAM107B, SACK1A,
CEBPG, CAST, SLC38A1, TRIM2, BTF3L4, CNOT12, CDCP1, VEGFA, KIAA1217, JAK1, LAMA5, MT-CYB, IARS1, AGPAT3, HMGA1, PIK3R2, TCEA1, ZFP36L1, SOX12, PLEC, PRSS3, MAL2, TIMP2, SESN2, KLF10,
SIAE, PURB, RPL4, PPL, MKNK2, AAK1, FAM241A, MT-ND3, PREPL, DUSP4, PLCG2, RPL27A, ETV5, DCBLD2, DDIT4, RHOF, JUN, SERPINE2, CALB2, RPS12, MTRNR2L1, MT-ND6, GTPBP2, MAP1LC3B, CLIC4,
LAMB3, MAP1B, MT-CO3, EIF4A2, SEMA4B, XPOT, SPRY4, TNRC18, ABCC3, RPL19, R3HDM2, MTCO2P12, RNF187, ATF4, PCK2, KLF4, CDKN2B, S100A14, KLF2, CDH1, REEP3, EEF2, SH3KBP1, MT-ND2, MT-ATP6,
ANKRD11, MT-ND1, NRP1, FNDC3A, RPL31, RPS14, UPP1, PSAP, GRB10, HOXB9, NDRG1, CBX4, TMED10, WDR45, HSPA5, BNIP3L, CSNK1A1, XBP1, KCNG1, CREB3L2, SDC4, TMEM106B, ARHGEF2, ITGB4, PLP2,
PYGB, TBC1D8, FHL2, ID1, ASNS, PDE2A, IFRD1, TBC1D20, HDAC4, MT-ND5, ANXA1, AC010970.2, UBC, PPDPF, CCNB1IP1, ATMIN, PLRG1, AREG, GFPT1, RPL37, FGF19, TRIOBP, NIBAN1, CCNI, ESRP1,
DAP, VGLL4, ZNF770, DDIT3, QSOX1, MEF2A, STC2, LGALS1, PABPC1L, PSAT1, RACK1, PITPNC1, AHNAK2, MIA2, RUNX1, HINT3, MT-CO2, PRAG1, LTBP3, MTHFD2, GDF15, AP2B1, GSN, SETD7, CANX,
FLNB, SMURF2, FTH1, SHOC2, NR4A2, HAPSTR1, RPL12, LRRC75A, NFE2L1, TPM4, TMC5, PDLIM7, LURAP1L, GARS1, CARS1, ITGA3, ZKSCAN1, MT-ND4, EIF3C, CAPN2, TRIB3, ZMIZ2, PHGDH, SARS1, RBCK1,
PHC2, MTRNR2L12, TRIM25, ZNF638, ZNF664, KLF3, SLC7A11, SLC25A37, RPS18, TGFA, MYO5B, NTSR1, MPRIP, AARS1, SLC9A7, PLAU, STK24, HPCAL1, LPP, SLFN5, MT-ND4L, TMED2, PCDH1, MARS1, FERMT1

Down-regulated or lower (250):
PER1, FEN1, UBE2S, PSMA2, PCBP1, TRIM28, BIRC5, NUP58, ITPRID2, CAV1, FKBP4, CYP24A1, CLTC, GPRC5A, MCM6, NUP43, RRP1B, CYCS, MSH2, NUP155, SUCLG2, HNRNPA2B1, HNRNPUL2, GRPEL1, SRP68,
H2AC4, NME1-NME2, DNAJB1, CCNF, PPP2R2A, SCD, NME1, UBE2C, RACGAP1, PSMB2, SACS, FDPS, AURKB, CYB5B, KRT19, GSPT1, PTGES3, HSP90AA1, CCT5, VBP1, ALYREF, TUFM, CENPE, NCAPH, CEP55,
PPIA, CPOX, GCN1, MTUS1, CKAP2, POLD1, MCM7, PPIF, CDCA2, ATAD2, TUBB, NUP188, PRELID1, PCNA, RRM2, MCM5, INSIG1, TPX2, PBK, PSMD13, TFRC, PGK1, GINS1, SH3RF1, ZBTB20,
PSMD3, KIF20A, HAUS6, PRPF8, H3C2, STK39, TMPO, GMNN, MAD2L1, POLR2E, IDI1, PTTG1, PABIR2, ACSL3, ATXN3, EZR, NF2, RFC4, KNL1, DDX39A, MCM3, AMOTL2, ANP32E, HELLS, SAT1,
HSPA8, RBM12, PRDX3, TUBB4B, TRAP1, KIF22, XRCC6, NPM3, FAT1, FDFT1, HSP90AB1, MKI67, DHCR24, KXD1, MAP2K4, PSMD2, BUB1B, EIF5A, NOLC1, TUBA1C, TRMT112, CDCA5, CDKN1A, ARHGAP11A, STOML2,
HSPE1, DKK1, ABHD12B, PDP1, AMD1, AHCY, HNRNPL, NCAPG, NUP93, HIPK1, DLGAP5, CDK1, FABP5, TIMM50, PSMA7, CHEK1, SFN, KPNA2, MET, TUBA1B, TOP2A, HMGB2, ACTG1, ACACA, AURKA,
PMPCA, TMEM167A, TK1, GSTP1, MCM2, NPM1, PCBD1, FASN, CTNNAL1, ALDH1A3, CDK6, EXOSC9, TYMS, LMNB1, HHLA1, USP5, MCM4, RPA1, ATP5F1B, CCT4, CIT, PRPS2, CPA4, CCT8, AKAP12,
ATP5F1A, HMGB1, CFL1, LSM4, LDHB, CCT3, PARP1, CDK2, MDN1, CDC20, KIF23, PAICS, UHRF1, STIP1, KITLG, SNRPD1, MRPL10, INTS13, H2BC14, SMC1A, PRC1, LETM1, H2AZ1, CCT7, HSPD1,
LRRK1, SYMPK, POLR2A, PLK1, LDHA, PRDX1, DNMT1, VDAC1, MCM10, TRRAP, MYO19, KIF11, CSE1L, CCNB1, TACC3, KIF2C, NCAPD2, SNRPB, HSPH1, CCNA2, CENPF, GLO1, TCP1, HSBP1, CKS2,
ACLY, H3C13, MOSPD1, STMN1, IMPDH1, CALM3, MYC, KIF20B, PUF60, PRKDC, PTMA, HSPA1B, UBE2SP2, BUB1, KIF14, ANLN, PIM3, PPM1G, ARHGAP29, SACK1D, C1QBP, POLE, SPAG5, STARD4, HDGF
